# CRCGN017_MCF10A.WT.HP_24H:J12

Organism: Homo sapiens
Source: Harmonizome dataset Carcinogenome Chemical Perturbation Carcinogenicity Signatures
Set type: small molecule perturbation
Association: gene-small molecule perturbation associations by differential expression of gene following small molecule perturbation
Measurement: gene expression by L1000 assay

caprolactam 11.09 um perturbation at 24 h in MCF10A.WT.HP (Carcinogenome)

Increased expression (50):
RBM6, E2F2, CCDC92, SLC37A4, EPHB2, PTGS2, FGFR4, ID2, WIF1, TBX2, TMEM50A, ABHD6, GNB1L, CCNF, NOSIP, PRKCQ, HOXB9, KANK2, HSPB2, GDF2, REEP2, MORN1, AGR2, CEBPD, FUZ,
PLD2, HOXC8, RBMX, RAB40C, SH3BP1, ARHGAP10, YJU2B, DUX4, POMT2, SAMD14, GNA15, PDCD1, KRT33A, CPNE7, FKBP3, CYP2W1, CNRIP1, CARHSP1, MYL5, ZNF205, FANCC, SLURP1, CLDN15, SCT, ADGRB1

Decreased expression (31):
DNAJA3 FASTKD5 NPDC1 TM9SF3 PCCB BAG3 SLC5A6 PPP2R5E STAT1 ACAA1 KRT14 RBM15B ANXA10 FBXO21 WASHC4 GCC1 TMEM230 PABPC4 PFN1 RCBTB1 SP140L MAP3K14 KLHL3 GCAT SLC4A1AP
CIAPIN1 VCPKMT HHEX ATG101 NAP1L3 KLHL2
